Organism: Homo sapiens
Source: Enrichr library RNAseq Automatic GEO Signatures Human
Set type: genes differentially expressed between conditions of a GEO RNA-seq study

Up-regulated or higher (250):
ABHD4, AC241585.1, ACBD7, ACP5, ACSF2, ACSS3, ADAMTS12, ADI1, ALDH7A1, AMIGO2, APOLD1, ARFRP1, ARHGDIB, ARL4C, ARSI, ASB13, ATL3, ATOH8, ATP10D, ATP6V0A2, BAZ2B, BIK, BNC2, BTG1, C2CD3,
CA8, CABYR, CACNA2D1, CBX5, CCDC92, CCT6B, CD82, CDK15, CDK18, CITED2, CNTNAP2, COL11A2, COL4A5, COL7A1, COL8A1, CPA4, CPE, CRISPLD1, CTSF, CYBRD1, CYP2U1, DACH1, DCP2, DENND2D, DEPTOR,
DNAH10OS, DNAH5, DOCK2, DYSF, ECE2, EFNA1, EGF, EGLN3, EIF4EBP2, EOMES, EYA1, FAM117A, FAM167A, FBXL17, FBXO32, FGFBP1, FHIP2A, FLRT2, FMN1, FN1, GAB1, GAS6, GDA, GDF6, GLCCI1,
GPC6, GPR137C, GPRC5C, GRAMD2B, GREM1, H2AC11, H2BC11, H2BC12, H2BC5, H3C6, H4C9, HAP1, HDAC4, HES1, HEXIM1, HGFAC, HLA-DMA, HSPD1P11, HTRA1, ID3, IFI6, ITGB8, JMY, KAZALD1, KCNJ4,
KLHL24, KRT80, LBH, LIMCH1, LRATD2, LRFN5, LRP11, LRRC4C, LTBP3, MAML3, MAP7D3, MBNL3, MEF2C, MKX, MMP11, MOK, MSR1, MYO1E, N4BP2L1, NADK2, NALF1, NCAM2, NDNF, NEDD9, NEGR1,
NEK9, NFIA, NMT2, NSDHL, NXPH2, OASL, OPN3, OR2B6, PAIP2B, PANK1, PAQR8, PARP10, PBLD, PCDH20, PCDHA12, PCSK9, PDCD4, PDE1C, PDGFD, PFKFB2, PIERCE1, PIK3R3, PKIA, PLPP3, PLXDC2,
PNRC1, PPIC, PPM1H, PPME1, PRKACB, PRSS23, PSG4, PSG9, PSMB8, PTPRO, QPRT, RAB3C, RAMP1, RAPGEF2, RARB, RCAN2, RELN, REPS2, RGS7BP, RHOBTB3, RHOJ, RMND5A, RNF144B, RORB, RP1-152L7.5,
RP11-1035H13.3, RP11-111F5.5, RTN1, RUNX2, SAMD3, SCG2, SCG5, SEMA3A, SEMA3E, SEMA5A, SERPINA5, SESN3, SGK1, SH2D4A, SHC3, SHISA2, SHISA9, SIX5, SLC16A9, SLC46A3, SLC49A4, SMAD6, SMAD7, SMARCA2, SMIM14,
SNAI2, SORBS1, SOX4, SOX9, SSPN, ST6GAL2, STC1, STC2, STOX1, SYTL2, TACR2, TENT5C, TGFB2, TGFBI, THSD7A, TLE4, TM7SF2, TMEM200A, TMIE, TMX4, TOMM34, TRO, TRPC4, TSPAN3, TSPYL2,
TSPYL4, TST, TUBA4A, TXNDC16, TXNRD3, TYSND1, UBFD1, UCN2, VGLL3, VIPR1, WEE1, WNT5A, WNT5B, WWTR1, ZBTB44, ZC3H6, ZDHHC20P1, ZFYVE28, ZMAT1, ZMYND11, ZNF286A, ZNF362, ZNF425, ZNF804A, ZSCAN31

Down-regulated or lower (250):
ABCA17P, ABHD11, ABHD12B, ACADVL, ADAM15, ADCY10P1, ADRB2, ALAD, ALDH1B1, ALPK2, APEH, ARHGAP19, ARRB2, ATP2B4, BAG1, BCL2L2, BCL7B, BDH1, BTBD6, C13orf42, C19orf33, C3orf62, CAB39L, CALB1, CALM3,
CAMK1, CAPN2, CARD10, CARD8, CAVIN1, CBX7, CC2D2A, CCNE1, CD151, CD55, CD63, CD68, CDK12, CDKN2D, CEACAM19, CELF2, CISD3, CLIC1, CNOT9, COCH, COPS6, CORO1C, CRACR2A, CREB3, CTSZ,
CYFIP1, DALRD3, DENND11, DFFA, DHX33, DSTNP2, DUSP1, DUSP3, DVL1, EFNB1, EGR1, EIF4E3, ELK3, ELL2, ELMOD3, EML2, EMP1, EMP3, ENO2, ENOX2, ESM1, ETHE1, ETV7, EVA1A, EZH2,
FADS3, FAM81A, FEM1A, FGF1, FGF5, FIBP, FLOT1, FRA10AC1, FTSJ3, FUT4, GCNT1, GFPT2, GNGT2, GRHPR, GTF3A, GUCY1B1, HKDC1, HTATSF1P2, IFFO1, IL11, IL12A, IL32, IL36R, IMP4, IRAK1,
IRAK4, ITGA4, JDP2, KCTD12, KDM1B, KIAA0232, KIF17, KLF13, KLF5, KLF6, KLHL8, KRTAP2-3, LETM2, LGALSL, LIN7C, LRRC20, LRRFIP2, LSM2, MAFF, MANBAL, MBOAT2, MED1, METTL2B, MFAP5, MICAL1,
MLLT11, MLX, MOCOS, MPV17, MRPL24, MRTO4, MTHFD1L, MVP, MYEOV, MYG1, MYO19, MYOM3, NAB2, NABP1, NAV3, NBPF15, NDUFAF3, NEMP2, NIPAL3, NME6, NQO2, NUDT3, ORMDL3, PAAF1, PAFAH2,
PALM2AKAP2, PALM3, PCBP4, PDE2A, PEA15, PIGW, PITPNA, PLAAT3, PLAUR, PLP2, PLPBP, PMVK, POMK, PPP1R11, PPP3CB, PPP6C, PSMC3IP, PSMC5, PSMD9, PSME3, PTCD2, PURB, PYGL, RAB3B, RAB3D,
RBM3, RBSN, RFTN1, RHOB, RIOK3, RNF125, RNF5, RP11-177C12.1, RP11-423H2.1, RP11-598P20.3, RP11-844P9.2, RP9P, RPS6KA4, RPUSD3, RRBP1, RTCA, S100A10, SBSN, SCGB3A2, SDC4, SGCB, SH3BGRL3, SLC22A15, SLC25A43, SLC35D4,
SLC35E4, SLITRK5, SMAGP, SNF8, SNRNP48, SNX24, SPINK5, SPRYD7, SRGAP2B, STIMATE, STPG1, STUB1, STX2, STX3, TADA2A, TGFBR3, THOC6, TICAM2, TINF2, TLCD1, TMC7, TMCC1, TMEM200B, TMEM256, TMEM64,
TMOD3, TNFRSF10A, TNFSF12, TNNT1, TOMM20, TOP6BL, TRNAU1AP, U47924.6, UBL4A, UHMK1, UPP1, USP46, VAT1, VAV1, WDFY1, WDR31, WNK4, ZBED6, ZBTB38, ZC3H10, ZNF114, ZNF185, ZNF239, ZNF37A, ZSWIM9

Gene set: Control Cdk12-Depleted Ovarian Cancer GSE138288 1
Study: GSE138288
